PATI-1-2-3
Homo sapiens, Enrichr library LINCS L1000 Chem Pert Consensus Sigs

Set type: genes differentially expressed after treatment with a drug or compound
Resource: https://maayanlab.cloud/sigcom-lincs/#/Download

Up-regulated or higher (249):
TCIM, RASSF2, LONP2, PBXIP1, FABP4, MXRA7, PPP1R1A, APOBEC3G, NRIP3, XCL1, MREG, GANAB, ZNF160, VNN1, TTN, ADD3, GPM6B, NEIL1, PDAP1, TMEM123, FRZB, EIF5A, CXCL5, CPM, ARG1,
MMP7, ORM1, KCNJ15, PLEKHA5, LPCAT1, LTB, F2RL1, RBM34, NRN1, CREM, OGN, TIMM13, GPX1, RNF128, CSRP2, SCUBE2, CRABP1, CISH, KIF18B, CX3CL1, IER3, TRAF3IP2, NUP93, NCALD, FABP7,
NVL, POU4F1, MET, BIRC3, CLEC2B, ZBTB20, GZMA, CXCL14, RADX, PDGFRL, HS3ST1, TGFBR3, ROPN1B, MTCL1, NKG7, COL4A6, CA2, PRTN3, APBB2, CRELD2, TBC1D4, NTRK2, EPCAM, CIAPIN1, PPIF,
GUCY1A1, FBN2, ZHX2, CCL20, GZMB, PAX5, CHCHD7, BCR, PTPRCAP, DPT, MKNK2, BMP2, HSPA2, SH3BGRL, ZNF721, SERINC5, EGLN1, DEGS1, SORBS2, CD72, PKIA, RGS5, PCLO, FGFR2, ZDHHC6,
SCML1, SLC27A6, DUSP6, FHOD3, S100P, FGFR4, COX7A1, SDC1, CDC20, GSTM3, RRAS2, CEP350, OFD1, FST, SOBP, KMO, NCAM1, PRR11, CKS2, CPS1, FBXW12, ISG20, CYBA, TMEM45A, SERHL2,
SERPINA5, PLP1, IFI16, ASPH, WBP1L, CCN3, CD79B, THBD, MMD, GPR18, PROM1, ATP10D, ARL4C, TERF1, DNAJA3, ADIRF, AKAP12, TSPYL5, BCL11A, ACKR3, PON2, ROBO1, GPX2, IKZF1, G3BP1,
KRT19, BIRC2, WWTR1, PLAGL1, POLR2I, PDE2A, SOCS1, HPGD, TRMT112, DLK1, VDAC1, ANO1, GINS1, DGKD, CD19, HELLS, ABLIM1, IFI27, ATF5, GTSE1, HMGN3, TSPAN13, SCGB2A2, PTHLH, ADGRG6,
PRPS2, SFRP1, CTBP2, COL14A1, PRKCZ, TGFA, TCN1, CAV1, CA8, SCG5, SWAP70, COL1A2, VCAM1, PIP, ITGB1BP1, CYB5R2, RCN1, CACNA2D2, PLA2G7, NMB, CLU, VTCN1, PLEKHJ1, SGCE, HMGA1,
SAT1, PEG10, CAPN3, GPNMB, FMO1, TPST2, VLDLR, PPP1R16B, STAR, TAF1D, HAL, FAM3C, ANKRD6, PPOX, FERMT1, BBX, GNG11, MUC5AC, TCF4, NOL3, TSPAN8, ACAT2, STOM, STK10, SMARCA2,
UCHL1, EIF2S3, CST7, PPARD, HOPX, STAG3, MKI67, ENO3, AEBP1, PDIA3, FNDC3B, SDF2L1, RNF167, ACTA1, ITPR1, TLE4, SDC4, PPP3CA, GREM1, MYBL1, MYBPC1, NPIPB3, PDE1A, CAPN6

Down-regulated or lower (239):
JAG1, RASA4, SYNGR3, BPIFA1, BLVRB, SELL, ADGRE1, GRN, DPYD, TNC, SNX24, COLEC12, BIN2, NACC2, TSC22D1, PLA2G2A, BDKRB1, SLC2A5, SSR4, FCGR2B, NCKAP1, ACTB, METRN, TNFRSF12A, MBOAT7,
OAS2, TLR4, PPM1A, REPIN1, NCOR2, TCTA, SCD, RNASE6, SUMO3, NEK7, ABCG2, PLSCR3, TENT5A, CHL1, GALNT12, CETN2, NFE2, CS, DSTN, KRT6A, ELL2, PSMD10, EIF1AY, SELENOP, PIEZO1,
ASNS, DHCR24, MS4A4A, GNAS, ANXA1, YTHDF1, DOK5, CDA, LEPR, CD177, UPK3B, RPS4Y1, PSMD2, F13A1, UGT2B17, CDK2AP1, RHOBTB3, SLC67A1, OLFML3, DSP, ITGB2, HLA-DQA1, MPC2, ITM2A, HOXB2,
ADA2, ADCY1, CFB, CEMIP, ODAM, DDIT4, TPP1, PYCR1, GAB2, SLC27A2, HERPUD1, TSC22D3, CYP1B1, CYP1A1, S100A9, CYBB, DVL3, MAPKAPK5, DST, POLR1D, CD1D, DMXL2, PGAM1, MEIS1, CNTNAP1,
UBE3B, TRIM29, NNMT, MYH10, CTH, CTSB, SCARB2, LPIN1, PANK3, RAP2C, SPOP, NHERF1, GSE1, NEFH, SOAT1, FAM50A, GRIA2, MTA1, OAS1, SYT11, LMAN1, HMOX1, HBD, ZNF580, CTSV,
CHI3L1, ZNF281, KCNAB2, S100A14, MS4A6A, OGT, TENM3, AQP3, ACOT13, SORT1, VPS28, KDM5D, RAMP1, CRABP2, LY86, ACSL1, MEP1A, CCNI, CLIC4, TGM2, NR1H2, CLIP3, CAST, FOXC1, CLIP1,
MYH14, PTX3, ZNF217, MCUR1, KBTBD11, EIF4A2, TFRC, P4HTM, PDGFC, CTBS, FCGR2C, ENOPH1, PRKCA, DNM1L, ENO2, MAFB, DNAJC12, VCAN, FADS1, BEX1, FXR2, ESR1, ACAA2, EIF1, CEBPB,
SLC39A4, CST1, CST3, IFI30, SERPINH1, DLC1, SATB2, TXNDC9, ANKRD10, MEAF6, PLD3, SERPINF1, CDC42EP3, XYLT1, CBS, COXFA4, DAAM1, SCG2, CSF1R, SLC34A2, CHN2, DBP, LXN, RGS4, SMOX,
ZG16, CYC1, PAK1, SLC1A3, VOPP1, ALDH3B1, ID4, CDK5RAP3, LYPD1, AKR1C2, POSTN, LAP3, CD4, HACD1, HDAC9, MUC16, XBP1, KCTD5, VPS11, KRT16, S100A2, DUSP2, AHR, UBB, CD14,
CD163, FZD2, DNAJC6, PXMP2, COX6A1, CCDC92, STAM, PLBD1, IRS2, ALAD, PCSK1, S100A10, SUCLA2, ZEB2
